Gene set: CPC009 HEPG2 6H-BRD-K29143967-10.0
Species: Homo sapiens
Database: Enrichr library LINCS L1000 Chem Pert
Set type: genes differentially expressed after treatment with a drug or compound
Resource: https://clue.io/

Up-regulated or higher (29):
ASB4, ASMTL, ATF2, ATP8B2, BRD3OS, CEP76, COCH, DTNA, HAVCR1, IFNAR1, IL16, INO80B, KLK13, KNG1, LHCGR, MARS1, MDN1, MPP3, MSX1, NRXN2, OGT, OSBPL7, PARD3, PATJ, PPP2R5A,
SPICE1, TAPBPL, TIMP3, TM4SF1

Down-regulated or lower (40):
- EIF4B (eukaryotic translation initiation factor 4B)
- AMOT (angiomotin)
- HAT1 (histone acetyltransferase 1)
- ADCY2 (adenylate cyclase 2)
- PPP1R17 (protein phosphatase 1 regulatory subunit 17)
- TNFRSF21 (TNF receptor superfamily member 21)
- ASAP3 (ArfGAP with SH3 domain, ankyrin repeat and PH domain 3)
- CYP3A43 (cytochrome P450 family 3 subfamily A member 43)
- CEACAM1 (CEA cell adhesion molecule 1)
- DOCK6 (dedicator of cytokinesis 6)
- AQP1 (aquaporin 1 (Colton blood group))
- DUS2 (dihydrouridine synthase 2)
- CASP2 (caspase 2)
- BCL2L1 (BCL2 like 1)
- CYP20A1 (cytochrome P450 family 20 subfamily A member 1)
- FAM163A (family with sequence similarity 163 member A)
- RAB27A (RAB27A, member RAS oncogene family)
- PUM2 (pumilio RNA binding family member 2)
- BTF3P11 (basic transcription factor 3 pseudogene 11)
- APRT (adenine phosphoribosyltransferase)
- ADAMTS2 (ADAM metallopeptidase with thrombospondin type 1 motif 2)
- ABCF3 (ATP binding cassette subfamily F member 3)
- IKBKE (inhibitor of nuclear factor kappa B kinase subunit epsilon)
- CRLF3 (cytokine receptor like factor 3)
- FGFR2 (fibroblast growth factor receptor 2)
- CACNB1 (calcium voltage-gated channel auxiliary subunit beta 1)
- DHRS2 (dehydrogenase/reductase 2)
- ALX3 (ALX homeobox 3)
- RSRP1 (arginine and serine rich protein 1)
- AAK1 (AP2 associated kinase 1)
- GNG11 (G protein subunit gamma 11)
- HIC2 (HIC ZBTB transcriptional repressor 2)
- CIB2 (calcium and integrin binding family member 2)
- RPS6 (ribosomal protein S6)
- ACYP2 (acylphosphatase 2)
- PRB1 (proline rich protein BstNI subfamily 1)
- CDT1 (chromatin licensing and DNA replication factor 1)
- ABHD5 (abhydrolase domain containing 5, lysophosphatidic acid acyltransferase)
- CPS1-IT1 (CPS1 intronic transcript 1)
- CD6 (CD6 molecule)
